# RNF227

Organism: Homo sapiens
Source: CM4AI KOLF21J CRISPRi Gene Perturbation Atlas, Harmonizome

Up-regulated genes (261):
ABCB11, ABCC11, ACSS1, ACTG2, ADGRE3, ALOXE3, ALX4, ANGPTL8, ANO4, APOLD1, AQP4, AQP6, ARMCX4, ARMCX5-GPRASP2, ARNT, ARR3, ATOH8, AVP, AXDND1, BAIAP3, BCAS1, BNIP3L, BRD10, BTBD10, BTG4,
C11orf87, C13orf46, C1orf105, C22orf42, C2CD4D, C3orf38, C8orf89, CA5A, CABP4, CAMK2A, CATSPERE, CBLN3, CCDC27, CCR8, CD226, CD300LG, CD34, CDKN2A, CFAP184, CFAP45, CFHR4, CHRNA6, CHRND, CLC, CLEC9A,
CLIC5, CNGB1, CNMD, COG3, COX6A2, CPHXL2, CPLX1, CRYGB, CTSS, CXCL16, CYP2E1, DHFR2, DKKL1, DNAH2, DNAJB7, DOCK1, DPH7, DUSP8, DYNAP, EBI3, EDF1, EGR2, EPX, ERVV-1, ESRRA,
EYA2, FAM186A, FAM81B, FBXO39, FCN3, FCRL5, FGF20, FGF7, FGF9, FKBP1B, FOLR1, FOXJ1, FRZB, FZD7, GABBR1, GALNT3, GALR3, GARIN1A, GATA1, GBX1, GFI1B, GLT1D1, GLYAT, GNG8, GOLGA6C,
GOLGA7B, GOLGA8K, GPR150, GPR26, GPR37L1, GPR4, GPR6, GPR68, GRAP, GREM1, GTPBP6, H1-4, H3-5, HAS1, HIC1, HMGB3, HOXC9, HRH1, HTR3C, IHO1, IL11, IL17REL, IL18R1, IQANK1, IRF8,
ITGA11, ITIH4, ITIH6, KCNA5, KIF4B, KLHL10, KRTAP8-1, LCN15, LCT, LHX4, LHX6, LIPA, LIPH, LITAFD, LMNTD1, LOC114841035, LRRC43, MAGIX, MAN1A1, MAP1LC3C, MARCHF10, MCTS1, MET, MFAP4, MPL,
MS4A6E, MSC, MYOT, MZB1, NAT16, NDRG1, NPFF, NXF2B, ODF1, OOSP3, OPRL1, OPTC, OR10A6, OR14A2, OR14J1, OR2T8, OR4F17, OR52N4, OTP, OVOL1, PAGE4, PARP10, PCDHGA2, PDCL2, PDZD9,
PFDN6, PLVAP, PPM1K, PRAM1, PROM2, PRSS51, PRSS53, PTGDS, PTPN20, PTPRC, RAB33A, RABEP1, RAD21L1, RD3, RELN, RGL4, RIMKLB, RNASE11, RNF224, ROS1, RPRD1B, S100A1, S100B, S100G, SCML4,
SEC24C, SH2D4B, SH2D7, SIM2, SIRPB2, SLC12A5, SLC16A11, SLC22A1, SLC22A8, SLC30A10, SLC6A6, SLC6A7, SLC7A9, SLCO5A1, SMCR8, SMIM22, SMPD1, SPACA6, SPATA31G1, SPATA4, SPATA46, SPIC, SSTR5, STK38, SULT1B1,
SUN3, SYCP2, SYTL4, TAL2, TAS2R20, TBX20, TLR2, TMC2, TMEM212, TMEM220, TMEM235, TMPPE, TNNT2, TP63, TRIM55, TRIM66, TSPAN1, TZMP1, UBA7, UBR1, ULBP1, UQCRFS1, USP2, UTP6, WFDC9,
WNK1, WNT3A, WNT9B, XKR3, ZCCHC12, ZIC2, ZNF132, ZNF511, ZNF575, ZNF696, ZNF98
